Organism: Homo sapiens
Source: Harmonizome dataset Tahoe Therapeutics Tahoe 100M Perturbation Atlas
Set type: drug perturbation
Association: gene-drug perturbation associations by differential expression of gene following drug perturbation
Measurement: gene expression by RNA-seq

Increased expression (100):
IGFBP3, CXCL8, COL6A3, ERRFI1, FTH1, PHLDA1, IL6, AKAP9, TGFBI, CDH13, POTEF, HYCC1, TIMP3, NRXN3, ENO1, TENT5A, VEGFC, SPARC, EGFR, MYH9, SEPTIN9, SEMA5A, FAM13A, COG6, VEGFA,
ZCCHC7, ABL2, HMGA2, PLOD2, LDHA, PLOD1, EXOC4, MSN, ASPH, F3, SRRM2, LAMC1, P4HB, ZFP36L1, AGAP1, CALR, SLC2A1, COL5A1, SYNPO, EFNA5, MAP4K4, SDCCAG8, NCOR2, TRIO, STC1,
CLIC4, C1D, GLIS3, CDK6, IMMP2L, CLEC1B, COPA, PDXDC1, NDRG1, PTGS2, UBC, FTO, ATP13A3, BIRC3, GFPT1, BABAM2, ACTN1, LOXL2, STC2, GOLGB1, FOSL1, YBX1, CAPZB, SH3RF3, SNX13,
HDAC9, WASF2, HLA-A, PSD3, PKM, SRGAP1, PTPN14, RUNX1, LHFPL2, TNS3, ARHGAP24, DYNC2I1, ITGA5, MANF, ETV6, CALU, ANO6, NFKBIA, TAGLN2, BACE2, ECE1, TRPC4AP, ABLIM3, PDIA3, MAGT1

Decreased expression (100):
- HSPA5 (heat shock protein family A (Hsp70) member 5)
- MT2A (metallothionein 2A)
- PTMA (prothymosin alpha)
- SERPINE2 (serpin family E member 2)
- TMSB10 (thymosin beta 10)
- HIF1A (hypoxia inducible factor 1 subunit alpha)
- YWHAZ (tyrosine 3-monooxygenase/tryptophan 5-monooxygenase activation protein zeta)
- B2M (beta-2-microglobulin)
- HLA-B (major histocompatibility complex, class I, B)
- GAPDH (glyceraldehyde-3-phosphate dehydrogenase)
- GARS1 (glycyl-tRNA synthetase 1)
- RPL34 (ribosomal protein L34)
- VCL (vinculin)
- ERO1A (endoplasmic reticulum oxidoreductase 1 alpha)
- IGFBP5 (insulin like growth factor binding protein 5)
- WSB1 (WD repeat and SOCS box containing 1)
- RPL11 (ribosomal protein L11)
- COL3A1 (collagen type III alpha 1 chain)
- TMSB4X (thymosin beta 4 X-linked)
- STAT1 (signal transducer and activator of transcription 1)
- ACTG1 (actin gamma 1)
- WDR45B (WD repeat domain 45B)
- KANSL1 (KAT8 regulatory NSL complex subunit 1)
- NDFIP1 (Nedd4 family interacting protein 1)
- RPS2 (ribosomal protein S2)
- SPAG9 (sperm associated antigen 9)
- NOP58 (NOP58 ribonucleoprotein)
- RAB10 (RAB10, member RAS oncogene family)
- B4GALT5 (beta-1,4-galactosyltransferase 5)
- GRB10 (growth factor receptor bound protein 10)
- EIF1 (eukaryotic translation initiation factor 1)
- RPS24 (ribosomal protein S24)
- MBNL1 (muscleblind like splicing regulator 1)
- OGA (O-GlcNAcase)
- IGFBP7 (insulin like growth factor binding protein 7)
- PRKCA (protein kinase C alpha)
- LRBA (LPS responsive beige-like anchor protein)
- ZNF292 (zinc finger protein 292)
- DPYD (dihydropyrimidine dehydrogenase)
- RPLP1 (ribosomal protein lateral stalk subunit P1)
- PTPN12 (protein tyrosine phosphatase non-receptor type 12)
- CYP1B1 (cytochrome P450 family 1 subfamily B member 1)
- ROBO2 (roundabout guidance receptor 2)
- LCORL (ligand dependent nuclear receptor corepressor like)
- ZEB1 (zinc finger E-box binding homeobox 1)
- ANKRD17 (ankyrin repeat domain 17)
- H3-3B (H3.3 histone B)
- ZFAND3 (zinc finger AN1-type containing 3)
- UBE2K (ubiquitin conjugating enzyme E2 K)
- HSP90AA1 (heat shock protein 90 alpha family class A member 1)
- RPL35A (ribosomal protein L35a)
- STAT3 (signal transducer and activator of transcription 3)
- TFG (trafficking from ER to golgi regulator)
- RSF1 (remodeling and spacing factor 1)
- WAC (WW domain containing adaptor with coiled-coil)
- RPL31 (ribosomal protein L31)
- SETD5 (SET domain containing 5)
- TENT4A (terminal nucleotidyltransferase 4A)
- RPL26 (ribosomal protein L26)
- HSPA8 (heat shock protein family A (Hsp70) member 8)
- RAD21 (RAD21 cohesin complex component)
- JAK1 (Janus kinase 1)
- PDE10A (phosphodiesterase 10A)
- HNRNPU (heterogeneous nuclear ribonucleoprotein U)
- TFPI2 (tissue factor pathway inhibitor 2)
- LMO7 (LIM domain 7)
- TRA2A (transformer 2 alpha homolog)
- PJA2 (praja ring finger ubiquitin ligase 2)
- MTPN (myotrophin)
- PSME4 (proteasome activator subunit 4)
- ELL2 (elongation factor for RNA polymerase II 2)
- MAPK8 (mitogen-activated protein kinase 8)
- FNDC3B (fibronectin type III domain containing 3B)
- RPS8 (ribosomal protein S8)
- GNAS (GNAS complex locus)
- NACA (nascent polypeptide associated complex subunit alpha)
- CEMIP (cell migration inducing hyaluronidase 1)
- SYNRG (synergin gamma)
- CST3 (cystatin C)
- GLG1 (golgi glycoprotein 1)
- MARCHF6 (membrane associated ring-CH-type finger 6)
- NAP1L1 (nucleosome assembly protein 1 like 1)
- RPL32 (ribosomal protein L32)
- ADAMTS6 (ADAM metallopeptidase with thrombospondin type 1 motif 6)
- CTNNB1 (catenin beta 1)
- RPL38 (ribosomal protein L38)
- GMDS (GDP-mannose 4,6-dehydratase)
- NPM1 (nucleophosmin 1)
- SEM1 (SEM1 26S proteasome subunit)
- DENND4C (DENN domain containing 4C)
- PTGES2 (prostaglandin E synthase 2)
- FTL (ferritin light chain)
- HIPK2 (homeodomain interacting protein kinase 2)
- TNPO1 (transportin 1)
- RPL15 (ribosomal protein L15)
- RPL37 (ribosomal protein L37)
- FXR1 (FMR1 autosomal homolog 1)
- PRKDC (protein kinase, DNA-activated, catalytic subunit)
- MT1E (metallothionein 1E)
- ECHDC1 (ethylmalonyl-CoA decarboxylase 1)

Gene list: Filgotinib_SW 1088
Filgotinib perturbation in SW 1088 cell line (Tahoe Therapeutics)
